# carbamazepine-5518

Organism: Homo sapiens
Source: Harmonizome dataset CMAP Signatures of Differentially Expressed Genes for Small Molecules
Set type: small molecule perturbation
Association: gene-small molecule associations by differential expression of gene following small molecule perturbation
Measurement: gene expression by microarray

Increased expression (99):
- A4GNT (alpha-1,4-N-acetylglucosaminyltransferase)
- AAGAB (alpha and gamma adaptin binding protein)
- AFAP1 (actin filament associated protein 1)
- AHI1 (Abelson helper integration site 1)
- ALDOB (aldolase, fructose-bisphosphate B)
- ANAPC13 (anaphase promoting complex subunit 13)
- APOE (apolipoprotein E)
- ARMC6 (armadillo repeat containing 6)
- ARNT (aryl hydrocarbon receptor nuclear translocator)
- ATP10A (ATPase phospholipid transporting 10A (putative))
- BTN3A1 (butyrophilin subfamily 3 member A1)
- C1QL1 (complement C1q like 1)
- CACNB4 (calcium voltage-gated channel auxiliary subunit beta 4)
- CCDC57 (coiled-coil domain containing 57)
- CCDC88A (coiled-coil and HOOK domain protein 88A)
- CDC42BPA (CDC42 binding protein kinase alpha)
- CEP350 (centrosomal protein 350)
- CFAP70 (cilia and flagella associated protein 70)
- CFLAR (CASP8 and FADD like apoptosis regulator)
- CRTC1 (CREB regulated transcription coactivator 1)
- CYP2B7P (cytochrome P450 family 2 subfamily B member 7, pseudogene)
- CYP2W1 (cytochrome P450 family 2 subfamily W member 1)
- DIAPH2-AS1 (DIAPH2 antisense RNA 1)
- DNAJC4 (DnaJ heat shock protein family (Hsp40) member C4)
- DSC2 (desmocollin 2)
- ELOVL2 (ELOVL fatty acid elongase 2)
- EPB41L1 (erythrocyte membrane protein band 4.1 like 1)
- EYA4 (EYA transcriptional coactivator and phosphatase 4)
- FUT7 (fucosyltransferase 7)
- GP2 (glycoprotein 2)
- GPA33 (glycoprotein A33)
- GPM6B (glycoprotein M6B)
- GPR143 (G protein-coupled receptor 143)
- HAP1 (huntingtin associated protein 1)
- HOXB2 (homeobox B2)
- IFI6 (interferon alpha inducible protein 6)
- IFIT1 (interferon induced protein with tetratricopeptide repeats 1)
- IGLL3P (immunoglobulin lambda like polypeptide 3, pseudogene)
- ITPR3 (inositol 1,4,5-trisphosphate receptor type 3)
- KCNB1 (potassium voltage-gated channel subfamily B member 1)
- KDM4C (lysine demethylase 4C)
- KIF3C (kinesin family member 3C)
- KLF8 (KLF transcription factor 8)
- LAG3 (lymphocyte activating 3)
- LEFTY2 (left-right determination factor 2)
- LRRC37A3 (leucine rich repeat containing 37 member A3)
- MADCAM1 (mucosal vascular addressin cell adhesion molecule 1)
- MAPKAPK2 (MAPK activated protein kinase 2)
- MCAM (melanoma cell adhesion molecule)
- NF1 (neurofibromin 1)
- NKTR (natural killer cell triggering receptor)
- OCLM
- ODF2 (outer dense fiber of sperm tails 2)
- OPRPN (opiorphin prepropeptide)
- OR1D2 (olfactory receptor family 1 subfamily D member 2)
- PAIP2B (poly(A) binding protein interacting protein 2B)
- PEG10 (paternally expressed 10)
- PHACTR1 (phosphatase and actin regulator 1)
- PHC1 (polyhomeotic homolog 1)
- PHF7 (PHD finger protein 7)
- PI4K2A (phosphatidylinositol 4-kinase type 2 alpha)
- PKNOX2 (PBX/knotted 1 homeobox 2)
- PLA2G4C (phospholipase A2 group IVC)
- PRKCH (protein kinase C eta)
- RASSF2 (Ras association domain family member 2)
- RASSF8 (Ras association domain family member 8)
- RBM12B-AS1 (RBM12B antisense RNA 1)
- RECK (reversion inducing cysteine rich protein with kazal motifs)
- RIMS2 (regulating synaptic membrane exocytosis 2)
- RND1 (Rho family GTPase 1)
- RPS6KA2 (ribosomal protein S6 kinase A2)
- RUNDC3A (RUN domain containing 3A)
- S100A12 (S100 calcium binding protein A12)
- SAT1 (spermidine/spermine N1-acetyltransferase 1)
- SIGLEC15 (sialic acid binding Ig like lectin 15)
- SIRT3 (sirtuin 3)
- SLC47A1 (solute carrier family 47 member 1)
- SLC7A8 (solute carrier family 7 member 8)
- SMAD4 (SMAD family member 4)
- SPAG6 (sperm associated antigen 6)
- SPRY1 (sprouty RTK signaling antagonist 1)
- SPTLC2 (serine palmitoyltransferase long chain base subunit 2)
- STC1 (stanniocalcin 1)
- STRA6 (signaling receptor and transporter of retinol STRA6)
- TENT5C (terminal nucleotidyltransferase 5C)
- TK2 (thymidine kinase 2)
- TMEM158 (transmembrane protein 158)
- TMEM63A (transmembrane protein 63A)
- TP63 (tumor protein p63)
- TRIP11 (thyroid hormone receptor interactor 11)
- TUBA3C (tubulin alpha 3c)
- UTP14A (UTP14A small subunit processome component)
- VSNL1 (visinin like 1)
- WWOX (WW domain containing oxidoreductase)
- XIST (X inactive specific transcript)
- XYLT1 (xylosyltransferase 1)
- ZNF506 (zinc finger protein 506)
- ZNF747 (zinc finger protein 747)
- ZNF778 (zinc finger protein 778)

Decreased expression (97):
RNF43 HIRA KLF11 POLR2J2 TCTN1 LRP5 NPL FZD4 C10orf88 KDM5C ADRA2C GABRB2 NHEJ1 RPS6KA4 BPGM ITGA10 IRF6 RUFY2 DUSP5 F2R CDK5RAP2 MOCS3 SMG9 RPAP2 SAMHD1
HSPA1L SIK1 ONECUT2 BIRC7 TRAPPC2 DHRS11 ITGA5 KRI1 ZSCAN31 SKA1 PCDHA9 MRNIP ZNF675 KCTD15 CISH NPY5R EEF2KMT ZNF816 IRAK4 BAG4 ZNF668 CENPT WDCP PTK6 TGFBI
ECHDC2 GTF2A1 CEBPA PRSS8 PLEK2 PREX2 SIRT6 DGCR11 ERMAP MRM1 TUBA3D WDR91 INPP5K EYA2 H2AC13 H2AC14 GRINA MBTD1 FAM50B TNKS2 UAP1L1 NRGN ZNF652 RETSAT LOC100287590
SCN1B SRPX LAMA3 SMPDL3B HOXC10 DNAJC28 STARD13 SLC12A9 CCDC85C SEMA4D INCENP PYCR3 GPX2 CBX4 TINF2 RIN2 MBTPS2 PPP2R2D RAC3 SREK1IP1 MINDY1 HJURP
